Organism: Homo sapiens
Source: Enrichr library RummaGEO DrugPerturbations 2025
Set type: genes differentially expressed after treatment with a drug or compound
Resource: https://rummageo.com/

Up-regulated or higher (736):
ABCB9 ACAD11 ACKR4 ACOXL ACSF2 ACSL5 ACSS1 ADAMTS17 ADAP2 ADGRB2 ADI1 ADM2 AGBL5 AHNAK2 AJUBA AKR1B10 ALDH2 ALDH3B1 ALDH4A1 ALDH6A1 ALG9 ALOX5AP ALOXE3 AMY2B ANKRD35
ANKRD6 ANKRD63 ANXA2 ANXA5 AP2B1 AP3B2 APBB1 APOBR APOLD1 ARHGAP18 ARHGAP40 ARHGEF10L ARHGEF12 ARHGEF40 ARHGEF6 ARL10 ARL6IP5 ARMCX2 ARMH1 ARSG ARSK AS3MT ASIC1 ASRGL1 ATG14
ATP6V1G2 ATP8B2 ATPAF1 AZGP1 BAIAP2L1 BAIAP3 BBOF1 BBS2 BBS9 BCAS3 BCORL1 BEND5 BIRC7 BLK BLVRA BMF BMP7 BMPR2 BRD8 BRF1 BSCL2 BTN3A1 BTN3A2 BTN3A3 BUB1B-PAK6
C12orf56 C1D C1orf162 C1QTNF6 C1R C21orf140 C2CD5 C2orf72 C5AR2 C8G C8orf88 CA1 CACFD1 CACNA1C CADPS2 CALCOCO1 CAND2 CAPN5 CARD6 CASKIN1 CASKIN2 CASP1 CASP4 CAV1 CAVIN1
CBLN3 CCDC50 CCDC62 CCM2L CCNA1 CCRL2 CD24 CD33 CD47 CD84 CD86 CDC25C CDC42BPB CDH22 CDK18 CDK5RAP2 CDKL2 CEP70 CEP89 CERCAM CERK CGN CHAC1 CHAMP1 CHDH
CHGB CHLSN CHST7 CLASP1 CLIP3 CLMB CLTCL1 CMSS1 CNEP1R1 CNTROB COL9A3 COLGALT2 COPS8 COPZ2 COQ10A CORIN CORO1C CORO2A CPNE2 CPPED1 CRACR2B CREB3L2 CRTAM CRTAP CSNK1A1
CSTPP1 CTDSP2 CTNND1 CTSK CTTNBP2NL CXCR2 CYBRD1 CYP2C8 CYP3A7-CYP3A51P CYTH4 DACT3 DAPK2 DAPP1 DCAF11 DDAH2 DDO DDR1 DDX17 DGCR6L DGLUCY DHDDS DHTKD1 DIP2C DISP2 DLGAP3
DMBX1 DMTN DNAAF9 DNAH17 DNAJA4 DNAJC22 DNAJC28 DNASE1 DNM1 DOK7 DR1 DRC8 DSTN DTX3 DUSP15 DYNC2LI1 EDARADD EDDM13 EEF1A2 EFR3B EIF4E3 ELAPOR1 ELAPOR2 ELAVL2 EMX2
EPB41L1 EPDR1 EPG5 EPHA10 ERAP2 ERBB2 EVI5L EXOC4 F2RL3 FA2H FAM117A FAM161A FAM161B FAM219B FAM228B FAM229B FAM234A FAM43A FCGR2B FCGRT FCRL4 FECH FGF18 FIG4 FLOT2
FLVCR2 FNBP1L FNDC5 FOXD4 FOXO4 FPR1 FRY FSD2 FST FTH1 FTL GAB2 GABARAPL1 GADD45G GALNT5 GAREM2 GARIN1A GATAD2B GCNT2 GDNF GDPD2 GFRA2 GFRA3 GLB1L3 GLI2
GMNN GNG3 GNG7 GNGT2 GNPTG GNS GOLGB1 GOLM1 GP6 GPC4 GPM6B GPR155 GPR161 GPR176 GPR179 GPRC5B GPRIN3 GPT2 GRAMD4 GRM8 GSDME GSN GSTT1 GTSE1 GVQW3
H2AC6 H2AZ2 HACD1 HADHB HAX1 HDAC11 HDGFL3 HDHD2 HEATR6 HERC1 HEXIM2 HFE HIBADH HINFP HMGN2 HMOX1 HORMAD2 HOXC6 HOXD12 HS1BP3 HSPA4L HSPA6 HYI IAH1 IDO1
IFITM2 IGF2BP2 IGFBP6 IGSF22 IL16 IL22RA1 INPP1 INSL6 INTU IQCM IQGAP3 IQSEC1 IQSEC2 ISCU ITGA6 ITGAD ITGAM ITM2B ITM2C ITPKA JAM3 JAML JDP2 JPH2 KCNG3
KCNH4 KCP KCTD17 KIAA0513 KIAA0825 KIAA1549 KIF20B KIF4A KIF5A KIF5C KIF7 KIFBP KISS1R KLC4 KLF14 KLHDC8B KMT2A KRABD2 LAMC1 LAPTM5 LCP2 LCTL LDLRAD4 LEPROTL1 LGALS3
LGR6 LHX6 LIN54 LPAR5 LRRC51 LRRC75B LUZP1 LYRM9 MAP1LC3B MAP3K13 MAPRE3 MAPT MARCHF8 MBD5 MCF2L2 MDK MEI1 MEIS3 MELTF METAP1 METTL22 MICOS10-NBL1 MICU1 MINDY3 MKNK1
MOGAT2 MOK MORN4 MOXD1 MPP2 MPZ MPZL1 MRC2 MRPL37 MRTFB MSRB2 MT1E MT1F MT1G MT1H MT1X MT2A MTFR1L MTURN MXRA7 MYBPC1 MYL3 MYNN MYO6 NAT16
NBDY NCAPG NCF2 NDFIP1 NECTIN1 NEIL3 NHERF2 NINJ1 NINJ2 NIPAL3 NIPAL4 NLRP6 NLRX1 NMNAT1 NNT NOL4L NOS1AP NOTO NPAS2 NPB NPIPB7 NPR1 NQO1 NR1I2 NR2C2
NRIP3 NRROS NSUN7 NTNG2 NUAK2 NUDT14 NXN NYNRIN OFD1 OGA OPRL1 OPTN OR5H1 OVOL1 OXCT1 P4HA2 PACS2 PACSIN1 PADI2 PAIP2B PAPLN PAQR7 PARP3 PBXIP1 PCED1A
PCGF2 PCK2 PCSK1N PCTP PCYOX1 PCYT1A PDE6D PDK2 PDLIM1 PDPK1 PGGHG PHC1 PHF21A PHLDB1 PI16 PIGC PINK1 PITPNC1 PKIG PKN1 PLA2G4C PLAAT2 PLAAT3 PLAAT4 PLCB2
PLD3 PLEKHA6 PLEKHB1 PLEKHH3 PLEKHM3 PLEKHO1 PLLP PMEPA1 PNKD PNMA1 PNMA8B PPDPF PPFIBP1 PPIP5K1 PPP1R9B PREX1 PRNP PRRT4 PRSS23 PRSS36 PRXL2B PSEN1 PSTPIP1 PTCRA PTGES3L-AARSD1
PTGR1 PTGS1 PTK7 PTMS PTPRG PTPRU PXMP2 QPRT RAB10 RAB13 RAB20 RAB2B RAB5B RABL2A RAPGEF3 RAPSN RARRES2 RASD1 RASGRF1 RBFOX2 RBM5 RCSD1 REEP2 RGS12 RGS6
RHOC RIMS3 RIPOR1 RNF10 RNF103-CHMP3 RNF114 RNF175 RNF41 RNLS ROPN1L RPSA2 RRAGD RSRP1 RTKN RTKN2 RTL5 RTL8C RTTN RUBCNL RUNDC3A RYR1 S100A10 S100A11 S1PR1 SALL2
SARDH SBF2 SCAND3 SCARF1 SCCPDH SCN4B SDCBP SEMA4B SEMA4C SEMA4F SEPTIN3 SEPTIN8 SERINC1 SERINC2 SERINC3 SERP2 SERPINB6 SERPIND1 SERPINH1 SESN3 SEZ6L2 SFXN3 SFXN5 SH2D2A SH2D3C
SH3PXD2A SIGMAR1 SLC16A14 SLC22A31 SLC22A5 SLC22A9 SLC25A24 SLC25A29 SLC25A30 SLC26A11 SLC2A4RG SLC41A1 SLC43A2 SLC4A4 SLC6A9 SLC7A8 SLC9D1 SMIM29 SMOX SMPDL3B SMTNL2 SNPH SNX20 SNX33 SOAT2
SOCS3 SORBS3 SORT1 SPACA9 SPARC SPATA20 SPINT2 SPMIP6 SPOCK2 SRD5A1 SRGN SSH2 SSUH2 ST14 ST8SIA1 STARD10 STARD9 STK38 STRIP1 STX3 STXBP1 SUOX SV2A SYNE3 SYNJ2
SYNPO SYNPO2 TAS2R3 TBC1D5 TCEAL9 TCN2 TDRKH TECPR2 TET2 TEX19 TFAP2E TFDP2 THBS3 THEM5 TJP2 TLE3 TLN2 TM6SF1 TM7SF3 TM9SF4 TMCO4 TMED7-TICAM2 TMEM106C TMEM107 TMEM144
TMEM273 TMEM37 TMEM54 TMEM59 TMEM59L TMEM63A TMPRSS3 TNFRSF11A TNFRSF13B TNFSF14 TP53INP1 TPM1 TREML4 TRERF1 TRIM36 TRIM4 TRIM6-TRIM34 TRO TRPV1 TSPAN12 TSPAN3 TSPAN4 TSTD1 TTC8 TTYH1
TTYH3 TUBA1A TUBAL3 TUBB2A TUBB2B TXNRD2 TYRO3 UMODL1 UNC119B UNC13D UQCC2 USP11 USP40 VANGL2 VDAC3 VIM VLDLR VOPP1 VPS13B VPS13C VPS50 VPS8 VSIR WDFY1 WDFY2
WDPCP WDR27 WNT11 WNT9A XIRP1 ZAN ZBTB18 ZBTB4 ZC2HC1A ZCCHC4 ZER1 ZFYVE1 ZFYVE28 ZKSCAN7 ZKSCAN8 ZNF10 ZNF134 ZNF2 ZNF257 ZNF268 ZNF350 ZNF418 ZNF420 ZNF433 ZNF442
ZNF512 ZNF530 ZNF550 ZNF567 ZNF623 ZNF629 ZNF701 ZNF736 ZNF793 ZSCAN18 ZSCAN30

Down-regulated or lower (396):
MDC1, EIF3D, PPP3CC, SCAF4, MCM7, SFXN2, TAF4, ZDHHC23, RBM17, SAP130, SETD1A, MAP3K7CL, CWC25, AATF, SH3GL1, DENND6A, SC5D, SLC2A8, UGCG, RBM15, PCDHB11, HAUS1, MOCS3, PELI1, GRIN3B,
PEG10, KCMF1, PRMT6, HLA-DQA1, CUL3, CCNE1, MCMBP, DOT1L, CDCA7L, XRCC5, SRSF6, GCSAM, PPAN-P2RY11, SAAL1, LIMA1, KPNB1, ZFP36L2, DIS3L, NAMPT, PLEK, DUSP2, MACO1, RGS1, RINL, LOC102724428,
NUP85, MCM10, MED12L, ZC3H14, GMNN, DAND5, SNRPA, LDLR, PYROXD1, FIP1L1, TBL1X, RBM18, SAFB2, PRRC2A, ELAVL1, SLC43A3, LONRF1, SIK2, ADD1, AKAP1, TIPIN, SRP68, TTF1, RASGRP1, MIDEAS,
NSMCE3, LENG1, ARRDC3, TMEM131L, GART, RBM6, KMO, MRPL39, DIS3L2, BAZ1A, RRAS2, POLR3C, GATC, UFD1, SRXN1, CBX6, NCOR2, HSPA14, SLC41A3, EPOR, INPP5J, DUSP12, CHAF1A, ILRUN, CDC25A,
LYPD6B, CHERP, SLC16A13, SGK1, GPR3, VASP, PNRC1, SLTM, ING3, ANP32B, FUS, RANBP1, NSMCE1, ISG20L2, DIPK2A, ZFP36L1, NCAPH, GABPA, THRAP3, CCT8, PRPS2, PAF1, SON, BAG6, PRPF38B,
ANAPC10, CDC6, HNRNPL, TLE4, IRF2BPL, CCNL1, SLC39A8, SLU7, TRAF4, OTUD4, ZC3H18, MOB3A, WHAMM, PSMA4, FEN1, TAMM41, ENOX2, NUP214, PSMD7, ABCA1, DESI2, IRS1, EVI2B, MTMR4, CUL1,
H3-5, KAT8, SF1, PPID, DDX5, ESYT2, AMZ2, DNAJC14, NOP14, HLA-DQB2, SETD2, FAM3C, PCNA, RNF214, FNBP1, TIAL1, MALT1, NDUFV3, CALM1, EIF2B2, DPEP2, CPSF6, TRIM27, HVCN1, SF3A2,
CYTIP, TASOR2, ANKRD28, PER1, PLPP6, FAM32A, YARS1, NRM, MIS18A, MYO1E, ZFAND5, AGO2, NUP62, EYA3, PABPC1, PABIR2, EIF3A, RNASEH1, MAP3K9, FBXO9, PROSER1, NFYC, NBPF8, ARHGAP17, UBE2I,
ATP1B1, CAMSAP3, EIF2S2, POLM, MEN1, ANKH, FARSB, PAXIP1, MTERF3, KRI1, YRDC, CCAR2, ECPAS, DGKE, KLC3, PPP3CB, CPSF3, MCM6, NLRP11, DIAPH1, SERPINB9, SUPT16H, TOE1, UBE2J1, CD48,
SLC27A4, SRF, PDE4A, GNE, INTS9, PSMC4, MAPK1IP1L, UBTF, TRIM24, FAM240A, LENG9, EI24, PIN4, HERPUD1, HNRNPF, CD22, IRAG2, DNTTIP1, ABCA12, UGGT1, DUSP10, SFXN1, SMC3, RNPS1, HDAC9,
SCD, PTPN18, NAE1, FAM117B, TIFA, CD1E, CSTF2, FOS, MFSD12, RAVER1, MAP4K4, E2F4, ALYREF, RAPH1, SF3A1, EIF4G1, SFPQ, USP14, PA2G4, DENND1C, USP39, CDYL, NDUFAF5, STARD7, UBASH3B,
RGS10, PIM3, SREBF1, YJU2, RHOBTB2, BPTF, KDM6B, QTMAN, HSDL2, DNMT1, PRICKLE3, UGDH, LSR, HMGA1, CITED2, H3-3B, KPNA3, IER2, FDPS, HAUS2, NUP160, MCM4, ADARB1, ACY3, SAFB,
FADS2, GGCT, TFDP1, MYLIP, SENP3, CHURC1-FNTB, TMEM150A, SRRT, MSH2, INSIG1, KHSRP, UBIAD1, TCF20, NUP37, HLA-DOB, APEX2, WDR5, REL, COL23A1, PSMD1, EEFSEC, POU4F1, EPOP, KCNN4, GINS2,
NBPF10, EGR1, MAPK6, RRP36, TOX4, ITSN2, CHD4, NCBP2, BICRAL, MRRF, CXXC1, ZNF689, KCTD20, URB1, RIPK2, ARID1A, SWAP70, PRPF3, RDH10, TXNDC11, FKBP15, SF3A3, ITPR3, GLRX3, PHF10,
SREBF2, SLAMF1, FAIM, CLCN6, PIP4K2A, TMED8, NASP, CHST10, USP42, EIF5, SF3B2, PLBD2, TRMT5, SF3B4, PTPN6, OAT, MRPS18B, MLH1, NLRP4, PSMA1, DNAJC15, NBPF20, FBXO38, SLC25A15, ZNF318,
DUSP7, RAP2A, ZBTB14, AMFR, NRDC, SLBP, LDAH, CSTF2T, RGS16, GINS3, LOXL2, BRD4, SSH3, SAMD1, MCL1, ARRB2, PEX39, FGD6, ZFR, ABRACL, SRRM2

Set: GSE228261 0 V 1 ELESCLOMOL HUMAN
Study: GSE228261
